Dimethyl fumarate_NCI-H2347
Homo sapiens, Harmonizome dataset Tahoe Therapeutics Tahoe 100M Perturbation Atlas

Dimethyl fumarate perturbation in NCI-H2347 cell line (Tahoe Therapeutics)

Set type: drug perturbation
Association: gene-drug perturbation associations by differential expression of gene following drug perturbation
Measurement: gene expression by RNA-seq

Increased expression (100):
- FN1 (fibronectin 1)
- POTEF (POTE ankyrin domain family member F)
- NDRG1 (N-myc downstream regulated 1)
- ACTG1 (actin gamma 1)
- FNDC3B (fibronectin type III domain containing 3B)
- TRIO (trio Rho guanine nucleotide exchange factor)
- ELL2 (elongation factor for RNA polymerase II 2)
- GAPDH (glyceraldehyde-3-phosphate dehydrogenase)
- PABPC1 (poly(A) binding protein cytoplasmic 1)
- TSC22D2 (TSC22 domain family member 2)
- ASPH (aspartate beta-hydroxylase)
- GRB10 (growth factor receptor bound protein 10)
- NAMPT (nicotinamide phosphoribosyltransferase)
- FAM13A (family with sequence similarity 13 member A)
- ERO1A (endoplasmic reticulum oxidoreductase 1 alpha)
- GPRC5A (G protein-coupled receptor class C group 5 member A)
- FHIP1A (FHF complex subunit HOOK interacting protein 1A)
- MBOAT2 (membrane bound glycerophospholipid O-acyltransferase 2)
- NPEPPS (aminopeptidase puromycin sensitive)
- MAL2 (mal, T cell differentiation protein 2)
- TOP1 (DNA topoisomerase I)
- MYH9 (myosin heavy chain 9)
- HSP90B1 (heat shock protein 90 beta family member 1)
- YWHAZ (tyrosine 3-monooxygenase/tryptophan 5-monooxygenase activation protein zeta)
- HMGA1 (high mobility group AT-hook 1)
- RNF145 (ring finger protein 145)
- SDC4 (syndecan 4)
- ZNF292 (zinc finger protein 292)
- FTH1 (ferritin heavy chain 1)
- GOLGA4 (golgin A4)
- PTK2 (protein tyrosine kinase 2)
- TFG (trafficking from ER to golgi regulator)
- MSN (moesin)
- APLP2 (amyloid beta precursor like protein 2)
- LAMB3 (laminin subunit beta 3)
- SLC2A1 (solute carrier family 2 member 1)
- DHX15 (DEAH-box helicase 15)
- UBE2E1 (ubiquitin conjugating enzyme E2 E1)
- UBA6 (ubiquitin like modifier activating enzyme 6)
- RBPJ (recombination signal binding protein for immunoglobulin kappa J region)
- LOC112694756 (uncharaterized LOC112694756)
- DSTN (destrin, actin depolymerizing factor)
- RLF (RLF zinc finger)
- PGK1 (phosphoglycerate kinase 1)
- RASA2 (RAS p21 protein activator 2)
- KDM6A (lysine demethylase 6A)
- NFKBIZ (NFKB inhibitor zeta)
- CCNL1 (cyclin L1)
- IQGAP1 (IQ motif containing GTPase activating protein 1)
- STRN3 (striatin 3)
- PTPN12 (protein tyrosine phosphatase non-receptor type 12)
- ADAM9 (ADAM metallopeptidase domain 9)
- KMT2E (lysine methyltransferase 2E (inactive))
- ANXA2 (annexin A2)
- BHLHE40 (basic helix-loop-helix family member e40)
- SREK1 (splicing regulatory glutamic acid and lysine rich protein 1)
- SETD5 (SET domain containing 5)
- FLNB (filamin B)
- KMT2C (lysine methyltransferase 2C)
- RCOR1 (REST corepressor 1)
- RPL11 (ribosomal protein L11)
- GPBP1 (GC-rich promoter binding protein 1)
- USP3 (ubiquitin specific peptidase 3)
- HIF1A (hypoxia inducible factor 1 subunit alpha)
- ITCH (itchy E3 ubiquitin protein ligase)
- MXD1 (MAX dimerization protein 1)
- DSCAM (DS cell adhesion molecule)
- TMF1 (TATA element modulatory factor 1)
- ERRFI1 (ERBB receptor feedback inhibitor 1)
- EZR (ezrin)
- RUNX1 (RUNX family transcription factor 1)
- COPA (coat protein complex I subunit alpha)
- BNIP3L (BCL2 interacting protein 3 like)
- CD46 (CD46 molecule)
- G2E3 (G2/M-phase specific E3 ubiquitin protein ligase)
- CD2AP (CD2 associated protein)
- ITGB1 (integrin subunit beta 1)
- SMURF1 (SMAD specific E3 ubiquitin protein ligase 1)
- SEC23A (SEC23 homolog A, COPII component)
- NRIP1 (nuclear receptor interacting protein 1)
- DYRK1A (dual specificity tyrosine phosphorylation regulated kinase 1A)
- UBE2D3 (ubiquitin conjugating enzyme E2 D3)
- SLMAP (sarcolemma associated protein)
- FAM3C (FAM3 metabolism regulating signaling molecule C)
- BZW1 (basic leucine zipper and W2 domains 1)
- DTNA (dystrobrevin alpha)
- TRA2A (transformer 2 alpha homolog)
- RAD21 (RAD21 cohesin complex component)
- CDC73 (cell division cycle 73)
- CTSB (cathepsin B)
- TMBIM6 (transmembrane BAX inhibitor motif containing 6)
- LDHA (lactate dehydrogenase A)
- DHX9 (DExH-box helicase 9)
- PPP2R2A (protein phosphatase 2 regulatory subunit Balpha)
- TNFRSF10D (TNF receptor superfamily member 10d)
- MAP4K5 (mitogen-activated protein kinase kinase kinase kinase 5)
- NPTN (neuroplastin)
- GBE1 (1,4-alpha-glucan branching enzyme 1)
- P4HB (prolyl 4-hydroxylase subunit beta)
- ARHGAP29 (Rho GTPase activating protein 29)

Decreased expression (100):
UBC, PARP14, TMSB10, SAMD4A, HSPA5, AHNAK, ZSWIM6, PTMA, FTL, RPS27A, RNF213, RIGI, IFI16, LPP, FBXO32, MX2, ZBTB20, IFI6, DDX60, DDX60L, MX1, IFIT3, STAT1, EXT1, INTS6,
OAS2, IFIH1, PGBD5, HNRNPU, RAD51B, NPM1, EIF2AK2, ARHGAP20, EFNA5, IFI27, GOLGB1, AHNAK2, OAS3, HERC4, BAZ1A, PDIA4, AEBP2, ITGA2, HSP90AA1, CDK13, FHIT, HNRNPH1, IFIT2, CALR, EXOC4,
RAI14, ATXN1, COXFA4L3, PLSCR1, RPLP1, SP100, ZFP36L1, RBM47, TEAD1, EEF1D, PARP9, MAP3K13, DOCK1, CHST15, CCSER1, DTX3L, RRBP1, TBCA, IMMP2L, ANKLE2, ARHGEF3, C6orf62, EIF4G3, RPS29, SETX,
INPP4B, COPB2, BPTF, ETV6, STEAP4, S100A10, CPM, IFI44L, PPM1K, ZBTB38, HERC6, FAM177A1, HDAC9, HSPH1, SUPT3H, TBC1D22A, RPS24, CPEB4, JUN, ZNF638, WARS1, USP34, SAMD12, LAP3, N4BP2L2
